Organism: Homo sapiens
Source: Enrichr library HDSigDB Human 2021
Set type: gene signatures collected for Huntington's disease research
Resource: https://www.hdinhd.org/

Genes (10):
ETV3, TSPAN12, GRB7, SLCO2A1, RAB37, DUOXA2, LCT, WNT2, HEPACAM2, APOC2

Gene set: Down-regulated Genes In HD Vs Control iPSCs After 105 D Of Differentiation E-MTAB-5964
Study: E-MTAB-5964
